Screen: Cell-essential genes in SU.86.86
Species: Homo sapiens
Database: BioGRID ORCS
Description: The 33 cell line GeCKOv2 dataset from PMID:27260156 was re-analysed using the CERES method in PMID:29083409 and this CERES dataset was loaded into ORCS. To identify gene hits at an FDR < 0.05, ORCS estimated FDRs for the CERES GeCKOv2 dataset using customized gold-standard positive and negative sets of genes. The custom positive set included genes essential in at least 90% of cell lines in both the CERES Avana dataset (PMID:29083409) and the 10 cell lines included in Bertomeu et al. (PMID:29038160). The custom negative set included genes essential in zero cell lines from one of the two datasets and in <=10% of the other dataset. Genes scoring among the top 1,500 in >10% and at least two cell lines in either of the following three studies were further filtered from the negative set: PMID:27260156, PMID:27760321, PMID:28162770.
Cells: SU.86.86 (Pancreatic Ductal Adenocarcinoma Cell Line)
Setup: Timecourse, 21 Days
Phenotype: cell proliferation
Library: GECKO v2 (CRISPRn, knockout, Cas9)
Format: Pool, negative selection
Genes scored: 17627
Analysis: CERES
Hit criterion: Score.2 (FDR) < 0.05
Study: Aguirre AJ (2016), PMID 27260156

Hits (1834):
RPS19, SMU1, BUD31, UBE2I, NOP16, CTDP1, POLR3A, POLR2D, SFPQ, LONP1, MYC, RPL18, KPNB1, PES1, PSMB4, GAPDH, PRPF19, NUTF2, BRF1, RPL9, WDR82, PAK1IP1, RPL32, CCNA2, PRPF38B,
CCT4, DNM2, PSMA6, EIF3D, DDX41, AFG2A, VPS28, RPL3, PSMB3, PCNA, RFC5, ATP6V0C, POLR2C, PMPCA, SNRPD1, GPX4, NELFB, XAB2, RPL13A, UBL5, RPS28, CDC16, DARS1, SF3B1, GMPPB,
HAUS1, PSMA5, POLR2E, RAD9A, RPS11, CPSF2, RPLP0, DHX15, PCBP2, HARS1, NUP93, VPS25, RAN, TCP1, RMP64, DHDDS, MED30, RPL23, PSMB7, LSM7, DTYMK, POLR1E, PPP4C, EIF2B2, GEMIN5,
CDC23, CHEK1, RBM39, TRAPPC8, ALDOA, LSM2, RPS20, EIF3I, POLR1H, RACK1, ATP6V1B2, ISY1, RPL38, IMP4, LSM11, CIAO2B, TAF1B, DDX49, MED8, HNRNPU, VCP, UPF1, WDR33, PLK1, AK6,
PRPF8, NLE1, RPL12, SMC6, ANAPC4, ECD, ASH2L, SNRPA1, DDX21, NFS1, HINFP, RPL34, PSMD8, MAD2L1, SART3, CHMP2A, DBR1, VPS4A, HNRNPK, GNB1L, NCAPG, EFL1, NDOR1, ISG20L2, SNRPC,
RPL36, SNRPF, CDC45, RMP24, PSMD12, BIRC5, DUT, ARIH1, PPAN, UBE2M, SYMPK, ATP2A2, IARS1, PELO, CPSF3, SPC24, RNPS1, POLR3H, TICRR, KNL1, GINS4, RPS5, SNUPN, SNAP23, NRF1,
TRAPPC1, NVL, GLE1, POLE2, HEATR1, NOP58, SSU72, PTPN23, PSMD1, NIPBL, PPP2CA, PHB2, TRMT112, COPE, PSTK, UBE2N, WDR12, RPL30, EIF2S1, COPA, TIMM17A, SF3B5, TUBGCP4, RRM2, RPS13,
SF1, RPL37A, NAA30, RSL1D1, ECT2, SF3B4, POLD3, GTF3C4, FNTB, AP2S1, PSMB1, TRIR, TRMT5, SRSF3, CHMP6, NOP2, GFER, PKMYT1, RUVBL1, IPO13, NUP85, PSMD14, RPS18, EIF2B5, RPP38,
DDX20, FARSA, SRSF1, WDR74, NCBP1, NSMCE3, SMC2, EIF6, POLR1C, ERCC3, SBNO1, UBA52, CHMP7, RFC3, PTPA, ACTR6, HAUS3, RBX1, RPL11, RPA1, INTS9, BARD1, FBL, VARS1, SKP1,
ABT1, RPS24, NFYC, RPL8, CCT8, SNRNP25, RPS10, AFM, POLR3B, RTCB, POLR3K, ANAPC2, UFD1, POLR1B, RNMT, SPATA31A7, PSMC3, PCID2, SNU13, SHQ1, TUBB, RPL7A, GTPBP4, SEC61A1, RPL13,
OSGEP, CRCP, ACTL6A, GAR1, GNL2, ROMO1, CAPZB, RCC1, RPL6, TPX2, ENO1, PTPMT1, RUVBL2, RIOK1, CCT2, NAE1, BCAS2, TOMM22, COPB2, SMC4, WDR3, DCAF13, PRPF4, UBA5, RSL24D1,
PABPN1, NEDD8, PPP1R12A, RBM14, NUP153, PPP1R10, MFAP1, NHLRC2, RAE1, RANGAP1, DHX8, NAA25, BRD4, EIF3B, NSMCE2, NPAT, GPN3, RPP14, POLR2L, ARL2, TAF8, PRMT1, EIF4A3, YARS1, NOP10,
PDCD11, PDRG1, NIP7, LSM8, MAX, PPP2R1A, HTRA2, GINS3, RPL7, WDR43, RPA3, TXNL4A, SMC5, TBL3, RRP9, FARSB, PSMC2, PRIM1, PHB1, GGPS1, RPS15A, SUDS3, SRSF7, SRP9, WDR7,
MRPS21, RPA2, EEF2, RPL4, KANSL2, ARFRP1, DHPS, USPL1, NOL6, CSNK1A1, ACTR3, YY1, LIN37, ATP5F1A, CIAO1, UBA3, PFDN6, SKA1, SRP54, PSMB5, MAK16, NOP56, SRSF2, PRPF6, HMGCS1,
LARS1, CDC20, RPP21, RPF2, RFC4, NUS1, ZFP82, EXOSC2, CDC7, GRPEL1, TUT1, URB1, CENPM, MIS12, HYOU1, WDR55, CENPW, PSMD7, MCM5, HSPE1-MOB4, RPL19, PSMA3, SNAPC2, POLR3E, RABGGTB,
PUF60, HAUS8, NSMCE1, KRAS, KIF11, SUPT6H, SPC25, POLR2K, GTF2A2, KIF23, WDR77, XPO5, U2AF2, HUS1, IARS2, ORC6, PABPC1, FXN, SCD, TUBG1, WDR70, RPL27, EIF2B4, TSG101, INTS6,
DDX39B, ELP6, GINS1, HNRNPC, CENPL, VMA12, CTCF, INTS8, CDCA8, ARMC7, CSTF1, PHAX, SPOUT1, RBBP4, BUB3, ERH, WDR1, SLC7A6OS, DMAP1, YKT6, GOLGA8N, GBGT1, NUCLEOLIN, SARS1, THOC3,
CFL1, NPLOC4, PTMA, EIF4E, RBBP6, TSR1, DONSON, SRSF10, ACOX1, MCM3AP, INCENP, PRPF31, FDX2, TMA16, POLR1F, TTF1, MED4, NAA50, COASY, TIMM23, UBR4, RPL26, DHX9, VMA22, DHX33,
LETM1, COPS4, SNW1, HSPA5, SCAP, CHAF1B, TRAIP, KANSL1, PSMG4, NDC80, PGAM1, PSMA4, NUP62, RBM17, CDC27, GTF3C1, MED26, DIMT1, TRAPPC3, RBM25, EXOSC5, ANAPC5, DAD1, PPP1CB, GNL3,
RPL37, RPAP2, KAT8, PPIL2, RPS8, NXF1, MCM6, KARS1, SNRNP70, CTAGE8, MED11, RPL35, EIF2B1, QARS1, SNRPG, SS18L2, PA2G4, INTS15, RPL24, PSMA7, AIRIM, SNRNP27, ORC1, PITRM1, DNLZ,
EXOSC8, CMPK1, TBC1D3F, HSCB, PSMD3, DDX6, GOSR2, AGAP6, XRN1, DCTN5, EIF5, PSMC5, CFAP298, ALG2, STX18, XRCC6, WDHD1, U2AF1, TXN, MAT2A, SDAD1, TP53RK, LSM4, AGAP5, PSMB2,
MED21, ATP5PB, NOL8, NELFCD, RPL18A, ATP6V0D1, TRIAP1, POLD1, CSNK2B, PFDN2, TNFRSF13C, HAUS4, ATG9A, GTF2B, NIFK, PSMD4, PEX12, LARS2, SNRNP35, GUK1, AHCY, NUDT21, GTF3C5, DDX47, BRF2,
EXOSC10, MCM2, CDK1, NARS1, RPL31, EIF3A, CENPE, DDX46, MED9, PSMD6, CTU1, TKT, NOM1, PNKP, NMD3, GRWD1, AURKA, PGS1, POLR2H, SON, POTEG, NAA20, PRELID3B, ETF1, PSMD2,
HNRNPM, PCF11, NELFA, TOP2A, CDK12, TPI1, DIS3, CDIPT, EXOSC7, CHERP, HNRNPL, ABCF1, PKM, DROSHA, NCAPG2, PIK3C3, SACM1L, RPL29, RIF1, TSEN2, POLR2B, DDX59, PPP1R8, RAD51, MED7,
POLD2, CABIN1, MED17, TUBA1B, RPS21, SUPV3L1, PMPCB, VPS72, VPS13D, MCM7, EXOC7, RPS29, COPS6, CDK9, ARPC4, RPS23, HJURP, DDX24, MARCHF5, CHMP3, CMTR1, CLEC18C, CNOT3, EXOSC6, RAD21,
GTF2H3, GTF3C3, SSB, XRCC5, HSPA9, VHL, SNRPD3, RPAP3, DDX27, TINF2, BORA, PNO1, METTL1, RRM1, NEMF, PPIL1, DDX10, CEBPZ, MEPCE, SF3A3, ACTR2, RPL27A, RIC1, UTP18, HMGA1,
WDR75, TARDBP, BUB1B, RRP36, ATP6V1G1, RPS27, TAF5, NOB1, RPL14, PPWD1, PCBP1, TRNT1, KIF18A, INTS2, FEN1, PPP2R3C, PRPF40A, LTV1, ARPC3, MDC1, SOD1, CCDC12, TNPO3, UBE2D3, PEX10,
DDX42, DDX55, SNRPB, ELOA3BP, GPN2, CEP97, BRAT1, PRPF38A, THAP12, RBM18, EIF3G, TONSL, RPS26, MRPL18, RPS25, RPS14, TSEN34, TOMM20, NUP155, TCOF1, ESPL1, CDC37, ZBTB17, NOC4L, CCT5,
TADA3, PGD, SNRNP48, METTL14, ST20-MTHFS, SMNDC1, CUL2, WASF2, TSEN54, SPDL1, SMARCB1, SRSF11, PFDN5, EXOSC4, EEFSEC, NDC1, PSMC4, DHX36, GPATCH4, CXXC1, MASTL, RNASEK, UTP20, CLPB, VRK1,
NSF, HYPK, EXOC8, SENP6, ELP2, RPS15, CKAP5, RPL35A, EWSR1, AURKB, SEM1, SIN3A, ACO2, SMC3, CENPK, CDK2, ATP5F1B, NUP35, RAB10, GFM1, PPP6C, DDX5, BMS1, NOL12, SGO1,
MFN2, AASDHPPT, ATP1A1, ELL, TIMM10, PEX13, NEDD1, PLEKHG2, USP7, POLR2G, GINS2, NUP133, AHCTF1, KIN, ZNF574, PSMC6, DDX56, SNF8, METTL16, CDT1, HSPA8, INTS13, POP5, MED1, IK,
NCAPD3, PWP2, IMP3, EIF1, POLR2J, USB1, ALG11, WDR18, RNGTT, MVK, NFYB, SNRNP40, UTP15, SF3A1, SFSWAP, STIL, LRR1, TUBGCP3, CIAO3, RNF4, LSM3, TBCC, TIPARP, SNAPC3, RTEL1,
SOD2, RBM8A, RPLP2, PPRC1, E4F1, TTI2, TBP, SP1, EXOSC9, BANF1, TUBB4B, SYS1, DNAJA3, NUP43, ZNF830, SF3A2, FTSJ3, CRNKL1, CUL1, MARS2, ELP5, RRP15, TANGO6, SMARCA5, SLC25A26,
AAMP, SMG7, CSTF3, SSRP1, SRP19, TAF12, RMI1, COPS3, DNAAF10, TAF5L, TUBGCP6, TAF1C, SASS6, IDH3A, SETD2, TIMM44, RPL15, PRPF3, UBA2, DCTN3, CDC123, SNRNP200, UPK1A, ZCCHC9, CFAP20,
DPH6, GPS1, MED31, EIF4ENIF1, IDI1, SPCS3, HEATR3, CENPC, NAPA, NCAPH, POP7, TTC27, UTP4, PPP4R2, RPF1, PISD, RFC2, TMCO6, EPRS1, THOC1, VPS51, NOP14, ANKRD52, CYFIP1, DPAGT1,
SF3B3, MZT1, LTO1, PSMG3, POLR2A, SGF29, SUPT16H, NMT1, COPB1, NAA38, ANAPC11, H3C14, AFG2B, THG1L, TIMM29, VPS33A, EMC1, RPL28, DPH3, DHX38, RPLP1, RPS3, CENPN, YJU2B, NSA2,
ICE1, PRPF39, RTF1, PSMA1, REXO1, GSPT1, EIF2B3, IL1B, CCNH, ELOB, PSMG1, MYBBP1A, WDR46, NRDE2, MRPL34, DTL, PDCD2, MAD2L2, ORC5, REV3L, BTAF1, NUMA1, NSMCE4A, RPL17, DDB1,
INTS3, ATP6V0B, RPL23A, PAXIP1, RPL5, DOLK, RPS7, RRP1, ELP1, NGDN, TOMM40, DENR, ELP3, DYNC1H1, MSTO1, THOC7, TRMT6, THOC5, POMP, INTS10, MTOR, MYBL2, GEMIN2, PCDHGA4, SEPSECS,
TAMM41, ATP6V1H, USP39, PEX2, HSD17B4, ACSL3, ZNF407, UQCRC1, MED15, MAU2, ATR, KEAP1, PPP1R2, UTP3, SRRT, RPL7L1, H4C15, NASP, SMARCD2, MED6, MCM3, CPSF6, FIP1L1, MCM4, RBM14-RBM4,
NUP88, SEPHS2, ABCE1, PMVK, CEP85, UBTF, MRPS18A, BYSL, SLC39A10, ATG7, ZNG1E, TMED2, ANKLE2, ARPC2, RRP7A, ZMAT5, ATL2, STOML2, CCNC, MTX2, THAP11, UBE2K, KANSL3, BAP1, TADA1,
AFG3L2, CFLAR, CDC5L, NOSIP, STRIP1, PSMD11, CENATAC, PPIL4, RPTOR, PEX1, SETD1A, SRCAP, NUBP1, VMP1, MARS1, PRP4K, FDXR, DDX52, ACTB, FKBPL, COPG1, TOE1, TFRC, ATP5ME, USP5,
SMN2, BDP1, SAMD4B, THAP1, CERS1, STN1, SNAPC5, PUM1, EBNA1BP2, FAU, DDX18, DIS3L2, POLRMT, MED20, CINP, RPAIN, PRC1, PRPH2, ATXN7L3, POLR1D, H2AC13, DHX16, RBM5, FAM124B, ZZZ3,
CAP1, EFTUD2, MRPL53, CARS1, ACTR8, MIS18A, POLR2F, WEE1, SMARCD1, RPL36AL, POLR2I, NXT1, EIF5B, USE1, WDR83, SEC61B, TRAPPC4, RNASEH2B, SEC61G, MYH9, ELAVL1, NOP9, NUTM2A, WDR73, EMC6,
DBF4, MDM2, CDK11A, DNAJC21, ADAT3, GIGYF2, OGA, SAP30BP, GTF2E2, NUP54, POLR2J3, SEC13, NOL9, KRR1, SEH1L, YEATS2, ARGLU1, TEFM, MRPS6, YIPF3, MNAT1, RRAGA, RCL1, MRPS30, IPO5,
ACTR10, KIRREL2, RTF2, ZNF335, COMMD3, ZSWIM8, DNAJC11, CNOT2, MDN1, DYNC1I2, NUP160, MRPL40, YEATS4, OIP5, UFM1, IPO9, DAXX, ARCN1, KCMF1, SMG6, UROD, TEN1, NAPG, TEX10, WASHC2C,
SNIP1, SP2, NAA15, TPT1, RPS16, SBDS, CHORDC1, BRCA1, NCKAP1, GTF2H2C, TIPIN, DCTN2, EIF5A, ATP6V1A, H3-3B, STXBP3, DCPS, ZBTB35, POLE, SRPRA, TARS2, CHCHD4, MTREX, RPN2, RPP40,
PNPT1, RPL17-C18orf32, IST1, TIMM13, VARS2, TRAPPC11, SRP72, RPN1, EIF4A1, CWC22, MED22, ZFP36, CWC25, ZNF148, ATP5MF-PTCD1, RABGGTA, RPS9, DR1, H2AZ1, UTP25, GTF3A, TADA2A, ADO, MTRNR2L1, FOXD4L4,
NFRKB, DDOST, ANAPC10, SUMO2, H3C13, NRBP1, EIF3J, DGCR8, UFC1, HMGB1, PEDS1, ELOF1, TAF2, GABPA, AP2M1, PSMG2, CTU2, DNAJC17, SF3B6, RRS1, MRTO4, MRPS24, CSE1L, ZFR, FOXD4L6,
PSMC1, TBCD, RPL10A, TFAM, DNAJC8, U2SURP, PSMA2, SLC39A7, SNRPD2, VPS29, MRPL39, INTS4, TAF13, TAF3, SRFBP1, ISCU, RPE, PYROXD1, CBLL1, POLE3, PRKRA, PCYT1A, SCFD1, CPSF4, PREB,
TMA7, ZFAND3, GET3, POLR3C, COG4, SART1, SDE2, IMPDH2, GEMIN4, AARS1, GGT1, PIGW, LSM10, RBBP5, SF3B2, MRPL10, TIMELESS, COA7, MED29, CHMP4B, MRPS18B, SRRM2, CHD8, TARS1, DAP3,
CCNK, GNL1, PLA2G1B, NBAS, CENPH, SUGP1, TOMM70, BET1, H2AC12, GMPS, MRPL38, CCT3, ATP2B1, ALG14, ZNF665, SAP18, LINC03124, PHF12, HSPE1, ATG101, POTEF, EPG5, SRP14, NUF2, RAD1,
ATP5PD, CLP1, PAM16, MRPL57, CCT6A, RBM42, FLCN, PWP1, TRAPPC5, RACGAP1, CMTR2, EIF4G1, ATG14, GMFG, DNAJB12, USP37, MRPL42, HSPA1A, CCDC59, MED19, UNC119, NDUFA13, TPR, CLTC, SAP130,
MRPL12, GEMIN7, ADPRS, PRRC2A, CCND1, EIF3K, AKIRIN2, ERCC2, FUBP1, WDR25, IPO7, E2F3, SUPT7L, MRPL47, COG1, MRPL21, EAPP, DDX51, RPS12, GLMN, PIK3R2, CTNNBL1, ATAD3A, ENY2, KMT5B,
PMF1, MAP2K7, RBM22, PRDX1, HNRNPH1, PROCA1, MED10, POLR1A, ILK, WAC, TRIM28, TRAF2, TLN1, VEZT, MED27, EXOSC3, MED25, TUBA1C, LENG8, ACTG1, MRPS10, ELOC, SUPT4H1, CDC26, MBTPS1,
TEDC1, BCLAF1, ABHD16A, KPNA2, NOL11, BLM, GRHL2, SREK1, SKA3, ZNF84, EXOC3, ZNHIT6, TADA2B, TOP1MT, KLC4, MATR3, PPP1R7, TPRKB, RXRB, COG3, FBXO5, REX1BD, SOHLH2, WBP11, DNTTIP2,
IMMT, MRPL36, TOPBP1, TAF6L, ALG1, EMC3, STX4, FSAF1, MRPL54, NPM1, PRELID1, PHF5A, FGFR1OP2, XPO1, PSORS1C1, INTS1, TTK, RARS1, NPIPA5, SLF2, PAK4, CNOT1, MRPS28, RANBP1, WDR59,
GTF3C6, ASF1B, YARS2, BRI3, GPR61, METTL3, COPS2, MRPS11, MED23, NFYA, MED28, TOR2A, TULP1, MRPL30, MRPL4, YJU2, MYL12B, CDC73, EXOSC1, LAMTOR3, HBS1L, TUBGCP5, TLCD1, DYNLRB1, MGAT2,
CCAR1, SAE1, LHFPL5, DESI1, EFR3A, SCYL1, DSN1, HDAC3, POLR1G, HMGCR, PMM2, LCE1A, ZNHIT2, NPY4R, PDCL3, HSP90AB1, SEMA6B, CA11, HECTD1, GBF1, HGS, CYB5B, KTI12, WAPL, SRPRB,
CDK5RAP3, MSL2, TMEM258, DDX19A, DDX54, CHMP1A, VTA1, DRAP1, MRPS16, SNAPC4, NDUFAB1, H3C3, NOL10, FIS1, TRMT61A, EEF1G, GEMIN6, DDI2, KLHDC3, ESS2, ISCA2, BAK1, PSMB6, TELO2, ATP6V1C1,
YME1L1, RAB43, ALG10B, NDUFS5, ATP5PO, C6orf89, ATG13, TBCA, MRE11, LAMTOR5, NUP58, DHFR, NUP107, NOP53, URB2, CHD1, CPSF1, PKN2, H2AC20, OSBP, UQCRQ, RB1CC1, ZPR1, NCBP2, SURF6,
MCMBP, PTRH2, SPNS1, ATP13A1, ELAC2, RRP12, NFKBIB, FDPS, HSPA14, MTRNR2L3, STIP1, ZNF217, KDM8, EIF3E, MTG2, CCDC86, PRMT5, RTTN, RFC1, NOPCHAP1, FXYD7, LPO, PIK3R4, ZC3H4, XRCC2,
GADD45GIP1, IGFBPL1, MMS22L, GPATCH8, SPRTN, ACP7, SMIM29, CIP2A, LIN52, RAD51B, FANCL, PEX16, C4A, USP14, KAT6A, RPS19BP1, TUBE1, BORCS8, MRPS2, PPIE, STT3A, HNRNPF, ZNG1F, RFK, MLX,
VCL, MCM10, TICAM2, MRPL44, POP4, GSDMD, HID1, WARS2, FUS, NUBP2, MYLIP, CENPA, CDC25A, PEX11B, ZMAT2, METAP2, GTF3C2, SAFB2, SAMM50, ATAD5, TMX2, DRG1, CNPY2, PTTG1, SRSF6,
HOXD13, VPS45, MARK2, NDUFAF3, NR2F2, RPS6, ZNF721, GCN1, CEP57, RPS17, PMF1-BGLAP, DET1, TFDP1, LRRC2, FCF1, RPRD1B, ATG5, TNPO1, LRRC73, TAF11, MRPS34, PCDHA1, TSACC, PEX14, SLMAP,
EIF2S2, CCNL1, NDUFB10, INO80B, RAB6A, SRRM1, TAF10, CDK6, PTDSS1, CALM3, NUFIP1, YPEL5, CLPSL2, EEF1B2, CA5A, RAB5C, SYNPO2L, TTI1, CACTIN, MRPS25, STX5, EIF3H, TRIM37, ZWINT, H4C11,
UBB, UFSP2, UBE2L3, CLPP, SPOP, PSME3, AGAP9, EHMT1, DCTN6, RPAP1, MRPL23, BANP, HAUS2, SPMIP6, MESD, RTKN2, RBM28, CRLS1, CUL3, TRIM6-TRIM34, GNAT1, MRPS12, ZFP37, ASB3, MBTD1,
LENG1, BCCIP, RNF19A, ZNF503, CLPS, CARM1, EAF1, ARID1A, PSMB8, CCNP, PFN1, OTULIN, PRUNE1, PRAMEF14, NAF1, NAT10, SPAG5, BCL2L2-PABPN1, LYZL6, TUBA1A, NARS2, TWNK, INTS11, DPH1, NOC2L,
SHLD2, ATP6V1G2, CPNE5, COQ2, RIOK2, IPO11, CEP192, VPS26C, NUP214, RAB18, C19orf53, SREBF1, POLR3F, CLUH, SIRT4, TLE2, HEMK2, COPS8, OXCT2, RNF20, C6orf136, ELP4, RNF144B, UFL1, TXNL4B,
TAX1BP3, NOLC1, HPN, BCS1L, NELFE, CARS2, CCSER1, TRMT10A, MTX1, DRC5, LYRM4, ERBB3, RTRAF, NDUFAF1, COA5, EIF3L, PSMB9, SIPA1, HOXC9, WARS1, ANKRD20A1, ADRM1, COX15, EP400, XRCC4,
TOX4, SIN3B, ATP5F1D, APOM, EZR, CPAP, ANAPC15, MRPL27, NR2C2, HMGN2, TRIP13, HAPSTR1, ATAT1, EPS8L2, PGRMC2, LIG4, PRDX2, MAG, HNRNPD, MRPL48, POP1, ATAD1, FARS2, GARS1, WDR4,
MED18, DPF2, VPS18, SECISBP2, DOCK5, DDR1, PARS2, ZNF506, POM121C, AQR, CEP43, RGP1, GRK2, TAF1A, RPS3A, GTPBP2, RBFA, RUMY1, COQ4, EGFL8, TUT7, KHSRP, CHAF1A, RPGRIP1, DAND5,
NDUFS8, BAG6, SNAPC1, PPP4R3A, PHIP, RBP3, DDX23, RPSA, SKIC8, SKA2, TTC1, OAZ1, KIF14, CSRNP3, DPH5, BRIX1, YBX1, OLA1, ERCC1, BLVRB, C9orf78, UPF2, H4C8, SNRPA, TREM1,
CELSR3, BRK1, ST20, MED16, NUDT16L1, HIRA, GGTLC2, SACK1H, FANCM, AATF, THRAP3, RAB7A, KDSR, EIF3M, MOCS3, CIT, PLEKHJ1, DNASE2, GTF2E1, SCUBE3, TAMALIN, PGK2, XRN2, SCO2, ZNF76,
HSPD1, CWF19L2, DPP3, HASPIN, VPS54, YTHDF2, RAB3GAP1, LUC7L3, TRUB2
